3hr propranolol
Rattus norvegicus, Enrichr library TG GATES 2020

Set type: genes differentially expressed in rat or human cells and tissues after a compound
Resource: https://toxico.nibiohn.go.jp/english/

Genes (16):
Anpep Cd38 Ces1c Crebl2 Ggt5 GM28035 Id4 Inhba Jun Ltbp4 Pdzrn3 Poteml2 Rabep1 Srxn1 Tsku Zfhx3
